Set: 2-iodomelatonin
Species: Homo sapiens
Database: Harmonizome dataset LINCS L1000 CMAP Chemical Perturbation Consensus Signatures
Set type: small molecule perturbation
Association: gene-small molecule associations by differential expression of gene following small molecule perturbation
Measurement: gene expression by L1000 assay

Increased expression (280):
P2RX1, RAB3B, PTCD1, GNAZ, UNC13A, NUP133, MICAL2, PHKB, POMGNT1, SERPINI2, MACROH2A1, TRPV6, TASL, DFFB, C1orf174, SCRIB, ITGB1BP2, ZNF493, AEN, LDB3, PLSCR1, LIMK2, ADGRE3, PRND, ASIC1,
PGAP4, GNB5, CIC, FH, EXOSC1, LIMS2, VTI1B, GIT1, CYP2W1, DSPP, VPS35, NAMPT, IQSEC3, ESR2, PTPRN, EPM2A, KIF1A, DDX54, XRCC3, B4GALT2, MAP2K2, TCEAL4, LILRB2, HSD17B12, ASRGL1,
IFT22, TM7SF3, FBXW10B, ACTL6B, CLIC5, KCNB1, ESF1, LUZP2, KCNAB2, FAM174C, DUSP26, ZNF783, LMAN1L, DPP6, HOOK1, SNRPA1, PACC1, DVL1, CARM1, OR1F1, PDLIM2, MEIS1, ANK1, AP3D1, THADA,
WT1, HMGCL, LRRC40, MYBBP1A, OSBPL10, ZNF337, ARPC1B, SPON1, RNLS, TSR3, CNKSR2, ACVR2B-AS1, AGRN, RDH8, SYPL1, NPR1, EI24, VAV3, PMAIP1, THOP1, NOP56, CPSF4, MKRN3, CDC42EP3, CTRL,
MME, F7, EFCAB14, PTGER1, ATR, IDH2, RPP38, HPCAL4, SGCA, MICAL1, CRYGD, GPR6, SLITRK2, PIM2, SMTN, NNAT, CEP170B, FEZ1, FLT4, PID1, GVINP1, COMMD9, POLRMT, GRIK4, MYL3,
OR7C1, ZNF205, GDAP1L1, GDF15, MFHAS1, CTRB2, KIF1C, NCAPD3, EBNA1BP2, DAPP1, WIPF2, NLRP3, SPATA31F2P, BIRC7, C2CD2L, LRRN2, DPEP1, TAX1BP3, SQOR, POU2F2, USP19, LRRC14, STK25, YEATS2, DCUN1D2,
GTPBP3, PSTPIP2, ARPC2, KCNA10, ZNF185, IFT54, REEP2, F2RL3, L2HGDH, HEG1, CARD8, MIA3, SERPINA1, PCBP3, SLC30A9, PPP1R17, ITGAX, RUFY2, TMEM212, KIF3A, APEH, KCND2, ACYP1, HNF4A, MGAT3,
CBFA2T3, UPK3B, VPREB1, CSE1L, CSPP1, WRAP73, FGF22, EIF2B2, BBX, PDLIM3, COPS6, POPDC2, NPY, HMBS, ARID3A, PLA2G1B, ENGASE, ADAP1, IREB2, ADAMTS5, CHD2, TINAGL1, SIRAL2, UBE2J1, KRT8,
SPTA1, PIK3CB, LOXL1, SMPX, TAF6, FAAP24, CELF1, AP5S1, KRT18, GPR157, ADISSP, MRPL4, ZNF639, ARHGAP1, TASP1, SLC12A8, JPT1, KMT2D, FHOD3, RYR2, NUDT18, DDN, RAD23A, DMTN, NPTN,
GJB1, LILRB3, FAM30A, XAF1, MAST2, CHODL, AMPD2, TCAP, SKIC3, USP9Y, KLK2, HES2, ATP10A, LAT2, EPOR, BRINP2, PPP1CB, ZNF629, IPCEF1, INTS11, PKN1, MEST, CSNK1G2, IKBKG, NOC2L,
PAGE4, NDUFAF1, ZC3H4, AOC4P, TRPV5, KIF25, CORT, CACNA1S, MTCH2, SHBG, PCDHGB4, RAP2B, MYT1L, MLXIP, EIF3M, CELA3B, OSGIN2, MEGF8, TMSB4Y, MFGE8, BIK, TUBB6, OGFOD3, SLC27A3, KDM8,
SRM, DRD5, TRAPPC6A, MED18, OLA1

Decreased expression (238):
HTRA1, STXBP1, MARCHF6, EMP2, MAP2K6, RPLP0, SOX5, OSBPL1A, HERC2P3, PCOLCE, LHFPL2, CRTAP, PPP2R5A, SMC6, TP53AIP1, VANGL1, DDR2, GFRA2, BCL6, ABHD5, AVPR1A, TENT4A, TSPO, ALX3, SAP30,
PLPP3, DNMBP, TRAF1, PLEKHH3, ANG, SRGN, FERMT2, GOSR2, CD3G, SCARB2, DCLRE1A, GLT8D2, NSA2, ABCC6, OR10C1, MAGED2, ICAM1, SMARCA1, TRIM13, NUBP1, GLB1L, HMGCR, MMP3, CGGBP1, ZNF395,
ARHGEF5, HOXA2, TENT5A, PAGE1, CCDC68, SOSTDC1, KITLG, PPIA, KCNE1, IL6ST, F12, FGF2, MAP3K13, NCK2, BZW1, UBE2L3, CBFB, RBM39, TFCP2L1, MREG, NR2C2, DHX8, ZNF778, ANKRD28, THBS3,
GGCX, CDCA3, SACK1E, PHF10, NRN1, RPS4X, TMT1A, TM6SF1, SF3B1, PTPRK, DOCK1, UBE2D3, F3, YAP1, EPB41L4A, NEDD4L, SERPINF1, KLF3, HAT1, KLHL36, EPX, NOD1, DPY19L1, GNAT3, CTNS,
ZNF324, TRAK1, DDR1, FGF18, CLEC3B, FCGBP, RIPK1, PRAME, TLE3, WNT16, SERPINA3, RPL31, CCDC93, FABP4, KLHL11, IGFBP3, CRYBA1, CKS2, CIAO3, PXDC1, TRMT44, NFATC1, ZNF460, CCDC70, MPDZ,
CERT1, CRKL, PIK3IP1, RSPH14, ARSB, FN3KRP, ST8SIA2, LOC730101, OGA, PER3, ZNF76, NUP62CL, HCCS, GTF3C2, S100A4, MKLN1, BTD, ENPP4, CD2BP2, RAB13, IL17RC, KIF11, NONO, RDH16, MRPL49,
COA1, PMM2, RIT1, MAPRE1, DNAJA1, IRX5, ACAN, CHST10, DCSTAMP, ENSA, TNMD, USP7, RBMS2, DBF4B, ACSS3, EPS8, UNC13B, SDC2, PTPRC, FANCC, CLEC2B, CACNA1F, DAZL, GJC1, CST6,
APOE, SSX1, NUP153, PRRX1, MED17, HAS2, GTF3C4, NAV2, ANGPT2, ROPN1B, FTL, DNALI1, GHR, IL36R, ALOX15, PTP4A1, POU2F3, ARF3, SNRNP200, RPL37, RPL7A, VIM, KREMEN2, IPO13, ANXA13,
OAZ3, LMBRD1, MTSS1, TMEM59, TCTN1, ADGRG6, AHCYL2, RANBP2, SUSD5, GSTT1, CHPT1, STAM2, ING2, HSD17B3, ADCY6, CFI, CITED1, CAV2, CSNK1D, KIT, C1R, TPST2, ATP6V0A4, CEMIP2, FZD7,
TSN, SREK1, KRT32, BFSP1, TCP10L3, TMEM43, PDCD6, CDK5, FAF2, IST1, CYP3A43, AUH, TAF9
